Gene set: HDAC7
Organism: Homo sapiens
Source: Harmonizome dataset CM4AI KOLF21J CRISPRi Gene Perturbation Atlas
Set type: gene perturbation
Association: gene-gene perturbation associations by differential expression of gene A following perturbation of gene B
Measurement: gene expression by RNA-seq
histone deacetylase 7. Histones play a critical role in transcriptional regulation, cell cycle progression, and developmental events. Histone acetylation/deacetylation alters chromosome structure and affects transcription factor access to DNA. The protein encoded by this gene has sequence homology to members of the histone deacetylase family. This gene is orthologous to mouse HDAC7 gene whose protein promotes repression mediated via the transcriptional corepressor SMRT. Alternatively spliced transcript variants encoding different isoforms have been found for this gene. [provided by RefSeq, Jul 2008] (NCBI Entrez Gene Database, 51564)

Increased expression (223):
LURAP1L, GDNF, PTCRA, PLIN4, SPAG8, MUC16, SCN10A, TBC1D26, ALAS2, CREG2, C16orf78, FER1L6, DPRX, SNRNP35, OC90, ISLR2, STPG3, DNAH2, DIO3, FXYD3, PEAK3, CNTFR, CALN1, SKOR2, RTP1,
GIMAP8, WT1, EPB42, PTAFR, OR10A5, ATP13A5, SPINT3, CELF3, ZNF208, NPPB, FOLR2, TREML2, F2, EPCIP, UBA7, C9orf152, TDRD6, LUZP4, TPSD1, ADAMTSL2, FAM216B, TRPV5, OTUD6A, CAPS, GABRA4,
OLFM4, XCL1, F7, TSHZ1, DUXB, SLC26A9, CFAP157, CYLC1, REP15, GATA5, CCDC42, LRRN4CL, GPR85, ZAR1L, FMR1NB, TMPRSS7, C20orf202, FMO2, RTL5, CCDC187, DIPK2B, RTL9, DEPP1, TLE7, SPATS1,
SULT1B1, GSG1L2, ATP2B3, S100B, P2RY2, PDILT, SIX6, CST11, CD274, CD6, PDE6C, CSRP3, P2RY6, SPDYE6, LOC390937, CCR3, KCNT1, GDF10, OVOL3, MSX2, CALCA, PTPRH, ACTL10, PARP3, ITGBL1,
KISS1, CDH10, APOC4, CLEC4G, MAB21L3, TRIM50, RANBP3L, LMOD2, VWA3B, CDH19, SLC6A13, PRKACG, SLC13A2, LRTM2, EHF, CDHR5, TPSG1, DNAJC13, TIGD3, ERICH6B, HOPX, THBD, NKX6-1, TYR, ERVV-2,
AOC2, OPALIN, WNT2, SFTA2, SLC18A1, GOLGA8K, PSG3, HIGD2B, FBXO47, SPEF1, TH, HTR1B, MAGED4B, SPHKAP, NT5C1B, SLC6A20, OPTC, DYDC1, OR3A1, ZNF648, OR3A3, CHRFAM7A, ASCL5, CSF3R, PITX3,
IQSEC1, PPEF2, PPP1R3G, GH1, SULT1C3, SMIM22, WFDC13, SERPINC1, ZC2HC1B, SCN3A, NPAS4, AQP1, IL33, MRPL20, KRT86, NMBR, PLA2G4B, KRT222, CEP83, SYT1, ARFGEF1, TRIP10, PRC1, NOTCH2NLC, CLN8,
CRELD1, PPP1R15A, GPR75-ASB3, OR4D1, ARFIP2, ZFAND4, ENTR1, VANGL2, PUM2, ACYP2, TEX29, SEMA3G, KLKB1, TSKS, NSG2, ATF6, IQGAP2, MAP3K5, ZNF664, SPSB3, SEL1L2, NACA2, ELOC, PNCK, C1orf174,
PPM1D, H4C2, FOSL2, INO80D, C1orf35, PODXL2, SPART, TMCC3, ZDHHC14, NUP35, ADK, TMEM14B, NEK11, POU5F1B, HDAC9, SLC16A10, GXYLT2, DCX, PEX2, KLHL11, PRMT2IP, ERVMER34-1, CLCC1

Decreased expression (103):
- HDAC7 (histone deacetylase 7)
- CYP26A1 (cytochrome P450 family 26 subfamily A member 1)
- TBL3 (transducin beta like 3)
- IGSF6 (immunoglobulin superfamily member 6)
- AKR1D1 (aldo-keto reductase family 1 member D1)
- TMEM171 (transmembrane protein 171)
- FADS6 (fatty acid desaturase 6)
- PAG1 (phosphoprotein membrane anchor with glycosphingolipid microdomains 1)
- AKAP14 (A-kinase anchoring protein 14)
- ABCC9 (ATP binding cassette subfamily C member 9)
- KLF13 (KLF transcription factor 13)
- IZUMO4 (IZUMO family member 4)
- TUBA3D (tubulin alpha 3d)
- FOXA2 (forkhead box A2)
- CD8B (CD8 subunit beta)
- TPH1 (tryptophan hydroxylase 1)
- CCDC83 (coiled-coil domain containing 83)
- UPP2 (uridine phosphorylase 2)
- GSTT2 (glutathione S-transferase theta 2 (gene/pseudogene))
- CD34 (CD34 molecule)
- A1CF (APOBEC1 complementation factor)
- CCDC38 (coiled-coil domain containing 38)
- ABCG5 (ATP binding cassette subfamily G member 5)
- NFAM1 (NFAT activating protein with ITAM motif 1)
- MBLAC1 (metallo-beta-lactamase domain containing 1)
- KCNS1 (potassium voltage-gated channel modifier subfamily S member 1)
- F11 (coagulation factor XI)
- MTF1 (metal regulatory transcription factor 1)
- RGS8 (regulator of G protein signaling 8)
- ZNF70 (zinc finger protein 70)
- RIBC1 (RIB43A domain with coiled-coils 1)
- TTLL13 (tubulin tyrosine ligase like 13)
- PLPP4 (phospholipid phosphatase 4)
- TTC22 (tetratricopeptide repeat domain 22)
- CFAP100 (cilia and flagella associated protein 100)
- CIMAP1B (ciliary microtubule associated protein 1B)
- PAPOLB (poly(A) polymerase beta)
- CRTAM (cytotoxic and regulatory T cell molecule)
- GLIPR1L2 (GLIPR1 like 2)
- HSPG2 (heparan sulfate proteoglycan 2)
- BLNK (B cell linker)
- TAF7L (TATA-box binding protein associated factor 7 like)
- PAGE4 (PAGE family member 4)
- IL1R1 (interleukin 1 receptor type 1)
- P2RY13 (purinergic receptor P2Y13)
- FBXO40 (F-box protein 40)
- STARD6 (StAR related lipid transfer domain containing 6)
- PXDC1 (PX domain containing 1)
- PPP1R35 (protein phosphatase 1 regulatory subunit 35)
- HNMT (histamine N-methyltransferase)
- LSM6 (LSM6 homolog, U6 small nuclear RNA and mRNA degradation associated)
- TMT1B (thiol methyltransferase 1B)
- SLC14A1 (solute carrier family 14 member 1 (Kidd blood group))
- TMEM61 (transmembrane protein 61)
- LGALS8 (galectin 8)
- PROM2 (prominin 2)
- ZNF264 (zinc finger protein 264)
- RCN3 (reticulocalbin 3)
- PHC3 (polyhomeotic homolog 3)
- RBMS1 (RNA binding motif single stranded interacting protein 1)
- BICDL2 (BICD family like cargo adaptor 2)
- CDK4 (cyclin dependent kinase 4)
- RAB21 (RAB21, member RAS oncogene family)
- HPCA (hippocalcin)
- DMGDH (dimethylglycine dehydrogenase)
- POFUT1 (protein O-fucosyltransferase 1)
- PABPN1 (poly(A) binding protein nuclear 1)
- LHX4 (LIM homeobox 4)
- NRCAM (neuronal cell adhesion molecule)
- RNF169 (ring finger protein 169)
- FAM163B (family with sequence similarity 163 member B)
- PTPN23 (protein tyrosine phosphatase non-receptor type 23)
- LAG3 (lymphocyte activating 3)
- INHBC (inhibin subunit beta C)
- STRADB (STE20 related adaptor beta)
- WDR5B (WD repeat domain 5B)
- C10orf88 (chromosome 10 open reading frame 88)
- DGAT2 (diacylglycerol O-acyltransferase 2)
- BBC3 (BCL2 binding component 3)
- GRM4 (glutamate metabotropic receptor 4)
- LRCH2 (leucine rich repeats and calponin homology domain containing 2)
- TEX264 (testis expressed 264, ER-phagy receptor)
- ZNF280B (zinc finger protein 280B)
- RGS5 (regulator of G protein signaling 5)
- GABRB1 (gamma-aminobutyric acid type A receptor subunit beta1)
- GALNT9 (polypeptide N-acetylgalactosaminyltransferase 9)
- ACSS1 (acyl-CoA synthetase short chain family member 1)
- ABCB5 (ATP binding cassette subfamily B member 5)
- GAR1 (GAR1 ribonucleoprotein)
- CCDC120 (coiled-coil domain containing 120)
- ZNF839 (zinc finger protein 839)
- TFB2M (transcription factor B2, mitochondrial)
- POPDC3 (popeye domain cAMP effector 3)
- BMI1 (BMI1 proto-oncogene, polycomb ring finger)
- ATIC (5-aminoimidazole-4-carboxamide ribonucleotide formyltransferase/IMP cyclohydrolase)
- ATP6V0E2 (ATPase H+ transporting V0 subunit e2)
- COQ5 (coenzyme Q5, methyltransferase)
- THAP10 (THAP domain containing 10)
- HECW1 (HECT, C2 and WW domain containing E3 ubiquitin protein ligase 1)
- CFAP97 (cilia and flagella associated protein 97)
- SEMA4A (semaphorin 4A)
- PIGK (phosphatidylinositol glycan anchor biosynthesis class K)
- TYW5 (tRNA-yW synthesizing protein 5)
